Set: Merkel Activate Adrenergic Synapses GSE114336 1
Species: Mus musculus
Database: Enrichr library RNAseq Automatic GEO Signatures Mouse
Study: GSE114336
Set type: genes differentially expressed between conditions of a GEO RNA-seq study

Up-regulated or higher (250):
Dbn1, Krt7, Mcf2l, Endod1, Tesk2, Cdc14b, Pkp2, Piezo2, Plekha2, Rab4a, Map1b, Ywhaq, Ano3, Idi1, Fmnl2, Tmem178b, Kif21a, Tmcc2, Itga8, Anxa6, Elapor2, Fdft1, Cdc50a, Fer1l6, Slc35d3,
Dap, Nipal3, H2ac19, Thsd7b, Aspa, Amigo2, Slc4a4, Slc38a1, Stxbp1, St3gal5, Dmpk, Syt1, Pclo, Mboat2, Prox1, Kcna4, Tafa1, Stard4, Map2, Nyap2, Xrcc2, Mgat5b, Klf7, Homer2, Coro2b,
Ina, Igsf8, Drgx, Taf13, St6gal1, Pam, Gng4, Ppm1e, Cacna1b, Gucy1b1, Lrp11, H2bc4, Gpr27, Vwa5b2, Tmod2, Retreg1, Ntf3, Rimbp2, Snap25, Tenm3, Scamp1, Cxxc5, Nrxn3, Chd7, Cyfip2,
Ppp2r2c, Olfm1, Unc80, Fam78b, Ccer2, Vamp2, Kcnip3, B4galt5, Gfi1, Rtn1, Spock1, Gdpd1, Runx1t1, Ica1, Ctif, Svip, Scd2, Trp53inp2, Ranbp17, Krt20, Glt28d2, Penk, Igf1, Kcnh1, Nfasc,
Cadm3, Smyd3, Satb2, Kcnv1, Thsd7a, Rab3b, Cntnap2, Gng2, Dact1, Spock2, Hes6, Dpysl5, Rab15, Isl1, Slc8a1, Prkcb, Mpped2, Krt18, Camk2n1, Gabarapl2, Pde1c, Zmat4, Dpysl3, Dach2, Atoh1,
Muc1, Kcnma1, Mapt, Alg2, Gnas, Fam241a, H2bc24, Fbxo9, Myt1, Rb1, Mfge8, Arl6, Hid1, Cdkl2, Tmem47, Caln1, Sgpp2, Tent5a, Gprin3, Thsd4, Ttll7, Syt13, Stox1, Spire1, Ppp2r2b,
Phyhipl, Ap4s1, Kif1a, Erbb4, Aplp2, Tmtc1, Calm1, Syn2, Hepacam2, Nab1, Kif5c, H2ac25, Nalcn, Pcdh9, Serpinb8, Ndfip1, Map9, Nbea, Frmd5, H1f2, Clip3, H2bc21, Tmem229a, Tbc1d30, Amot,
Efr3b, Nfkbib, Akap12, Pgcka1, Dynlt1b, Fam204a, Cplx2, Dmxl2, Akt3, Atp1b1, Gsg1l, Calm2, Cpe, Gnao1, Myo1d, Slc2a13, Gsdma, H3f3a, Arpc5, Cacna2d1, Ptprr, Septin3, Rab3c, Gdi1, Tmem158,
Acsl4, Trib2, Atxn1, Bex2, Dpysl2, Cntn2, Tfap2b, Celf4, Eif4e3, Atp8a2, Eps8, Fsd1l, Gabrb3, Syt7, Sv2c, Sema3e, Prickle2, Pou4f1, Ncald, Ccdc88a, Mapk8ip1, Limch1, Pkia, Ndrg4, D430041D05Rik,
Krt8, H3c14, Rcor2, Plekha6, Heg1, Rnf150, Chgb, Prune2, Cacng4, Icmt, Dach1, Tnr, Pcbp3, Lhx3, Pgm1, Gria4, Zfhx3, Sertad4, Ano4, Slc7a14, Tnfrsf21, Adcy1, Tmeff2, Prepl, Dsc2

Down-regulated or lower (250):
2900026A02Rik, Ackr3, Ackr4, Acp3, Adamts14, Adamts17, Adamts9, Ahnak2, AIM1, Ajuba, Anln, Anpep, Antxr1, Anxa1, Anxa2, Anxa8, Aqp3, Art4, Bnc1, Aspm, Ass1, Atad2, Atf3, Atp2b4, Auts2,
Axl, Bcam, Ca12, Capn6, Ccdc3, Ccn1, Ccnb1, Ccnd1, Ccnd2, Cd109, Cdk6, Cdon, Cds1, Cenpa, Cenpe, Cenpf, Chst15, Ckmt1, Clca3a1, Clca3a2, Cldn1, Col12a1, Col17a1, Col18a1, Col27a1,
Col4a2, Col4a5, Col4a6, Col5a1, Col7a1, Cpxm2, Creb5, Ctsh, Cxcl14, Cyp2w1, Dennd2b, Disp1, Dsc3, Dsg1a, Dsg3, Dst, Dzip1l, Ect2, Efemp1, Egfr, Egr1, Egr2, Ehd2, Elf4, Emp1,
Erbb2, Erdr1x, F2r, F2rl1, Fat1, Fat2, Fbln1, Fbln2, Fgfbp1, Fgfr2, Fgfr3, Fkbp9, Flna, Fosl2, Fras1, Frem2, Frmd6, Fzd10, Gas1, Gata3, Gdpd2, Ggta1, Gja1, Gli3, Gpsm2,
Grhl2, H2-Aa, Has3, Hells, Hmgcs2, Hr, Hspg2, Htra1, Ier2, Ifitm3, Igf2, Il1r1, Il1rl2, Il6ra, Irx4, Itga6, Itgb4, Itgb5, Itpr2, Junb, Kif11, Kif26a, Klf5, Klrg2, Krt14,
Krt15, Krt16, Krt5, Lad1, Lama3, Lamb1, Lamb2, Lamc2, Large2, Ldlrap1, Lgr6, Lifr, Limk2, Lrig3, Lrp1, Lrp4, Lrrk1, Ly6d, Magi1, Mall, Mcm3, Mcm4, Mcm6, Megf6, Met,
Mis18bp1, Mki67, Mlec, Mpzl2, Mst1r, Myof, Ncapg, Nckap5, Neo1, Net1, Nfib, Nfkb1, Nfkbiz, Myc, Notch1, Notch2, Npbwr1, Nrp2, Oat, Ociad2, P2ry1, Pak6, Paqr5, Pdgfa, Pdlim1,
Pdzd2, Plek2, Plekhh2, Plet1, Plxna1, Postn, Pou2f3, Ppic, Ppp1r13l, Prc1, Ptch1, Ptch2, Ptn, Ptpn13, Tns1, Rapgefl1, Rassf10, Rest, Rnase4, Zfp36, Runx1, Rxra, S100a10, Sdc1, Sdc4,
Sdk2, Sema3c, Sema3f, Sfn, Sh3d19, Sh3rf2, Shmt1, Slc1a3, Slc38a4, Slc7a2, Smad3, Smoc2, Snai2, Sox6, Sox9, Sparc, Stat1, Stil, Sult5a1, Tacc2, Tacstd2, Tbc1d2b, Tcim, Tenm2, Tgfbi,
Tgif1, Timp3, Tmem132a, Tmprss13, Tnc, Tnfaip8, Tnfrsf19, Tns4, Top2a, Tram2, Trim29, Trp63, Trpm1, Tspan9, Tspear, Urah, Wnt3, Wnt4, Wnt6, Wnt7b, Wwtr1, Yap1, Zfp36l1, Zfp36l2, Zfp750
